Organism: Homo sapiens
Source: Enrichr library Microbe Perturbations from GEO
Set type: genes differentially expressed after infection
Resource: http://www.ncbi.nlm.nih.gov/geo/

Up-regulated or higher (177):
CD164, BST2, OAS3, H2BC12, IFI44L, EPSTI1, IFI6, XAF1, FGF2, NT5E, TNFSF13B, CASP1, HLA-C, CNP, MT-ND4, MT1E, NCF2, STAT2, CHMP5, LGALS3BP, RTN4, ARL6IP1, PSME2, MT1H, RIGI,
RNF149, USP18, BATF2, SQOR, GAPDH, MT2A, PLAT, MT-CO1, HLA-G, CKS2, PMAIP1, DNAJA1, PTN, RPL41, MX2, SECTM1, SLC15A3, RPL36, SAR1A, TUBB4B, DCAF6, LY6E, MT1F, IFI27, HLA-F,
IFITM1, PGAM1, POMP, IFIT3, MT1HL1, AKR1B1, CARD16, PKM, SHFL, TAP1, HLA-E, TRIM5, CCL5, IFIT2, TNFSF10, B2M, CTSL, PSMA4, UBC, PNPT1, IRF7, IFIT1, TMSB10, SP110, TRIM21,
IFI44, ITGA5, SRP14, PARP9, SRGN, HSPA8, RPL39, CFHR1, SPARC, CMPK2, HLA-A, STAT1, BTN3A2, IFITM3, MT-CO2, HERC5, HLA-B, LAPTM4A, TMSB4X, ISG15, TLR3, SAMD9L, APOL1, IFIH1, OAS2,
PPIA, GBP3, HLA-J, PSMB8, SLC71A1, TUBB3, PLS3, DDX60, TREX1, SCARB2, IFI35, GBP1, CD55, GLRX, MT1X, METRNL, GRN, EEF1A1, APOL2, CD47, PLAAT4, MDK, H1-0, PSMB9, UBE2L6,
IFI16, OASL, SAMHD1, S100A6, MYD88, ZNFX1, PSME1, KLF4, MYL12A, LAP3, MYL6, GPRC5A, PLSCR1, EEF1A1P9, IGFBP6, UBA7, DTX3L, RTP4, TDRD7, SLC16A4, MYL12B, RSAD2, ACTB, ITM2B, IFI30,
MMP1, PSMA6, AXL, RND3, IFITM2, TENT5A, MCUB, ISG20, APOL3, TRIM22, PARP12, ADAR, H2AC19, GREM1, MX1, STING1, OAS1, SAMD9, IER2, GRINA, TMEM140, NMI, PLK5, GNG5, PPA1,
GMPR, WARS1

Down-regulated or lower (422):
PRDX4, EIF3L, NDUFA13, DRAP1, COL6A1, JAG1, VCAN, SEPTIN2, RNASEK, GPX4, POLR2J, CXCL12, COL5A2, MLF2, CAPNS1, APLP2, SEC61A1, RPL23, RPL31, RPN2, ACTN1, NTN4, TMEM200A, LUZP6, DNAJB4,
MT-ATP6, MRPL3, MT-ND2, HNRNPA1, NCOA4, RPL11, FN1, UBA52, IGFBP7, IARS1, CNN2, SLC25A3, SEC13, TMEM258, PPIB, DCTN3, RPS29, CD81, FHL2, RHOA, TRAPPC5, SERINC1, RPL10, RPL27A, C19orf53,
RPS20, EHD2, TMEM230, MXRA7, MSN, RPS6, DDR2, RPL23A, H3P6, RAB1A, VAT1, RPS13, RPL5, SERINC3, YWHAZ, RPS17, RPS26, RPS3A, ARCN1, MYL9, TCTA, RPS21, SRP9, PRRX1, SCUBE3,
COX7A1, NID2, COL4A1, RPS18, CD59, CFL2, FBN1, PABPC3, TPM4, CLIC4, COL12A1, CANX, COL5A1, ERRFI1, RGS4, TMED2, MXRA8, ARPC2, MAP1B, PAMR1, MMP24OS, SRSF9, COL3A1, COL6A3, VIM,
RPL22, RPL35, RPL21, HMGA1, EIF4G2, ACTA2, RPL19, ACTG1, GORASP2, RAB34, LOC100505937, MORF4, IGFBP2, WSB2, RELN, CHCHD2, GNG10, ADGRL2, SNAI2, DCN, MARCKS, ISCU, FSCN1, TALDO1, STC2,
LRRC17, GNAI2, TGFB1I1, YWHAQ, YIF1A, GARS1, PABPC4, TNFRSF11B, H2AZ1, FTH1, ITGA7, RPL32, THBS2, PPDPF, NDUFA12, FAM171A1, RPL15, FIS1, DAD1, YWHAG, LUM, EXT1, UQCRC1, WNT5A, RPS11,
RPL7A, SELENOM, COL5A3, MICAL2, ARPC1A, FLNA, DSTNP2, CAV1, CSNK2B, MT-CO3, TPM2, GPI, GNB1, RPL8, ACTN4, TUBA1A, EEF1G, NEK7, BNIP3L, TAGLN, IMPDH2, CCN1, CS, TUBB, EIF4H,
ATP2B4, NQO1, PFDN5, PAPSS2, PSMB4, WDR1, SMS, MMADHC, RPL36A, ARMCX2, PALLD, RPL4, TAX1BP3, BEX3, RPL28, RAP1B, MRPL36, FLNC, PLPP3, PABPC1, SERPINE1, DSTN, TXNDC5, MRFAP1, PLIN3,
LGALS3, SULF1, RGS5, TUBA1C, LMNA, RPL3, HSPB1, CD248, CDK2AP1, COX6A1, STUB1, ARL6IP5, CXXC5, DDB1, GNAS, LOXL2, FAM114A1, P4HB, CAV2, ATP5PB, GNG12, MEST, EIF4A1, INHBA, RPL9,
PFN1, RPL13, NME1-NME2, EEF2, PPP1R3C, RPL14, HNRNPA3, PCOLCE, NORAD, COL8A1, PARK7, SH3BGRL3, RPL13AP6, UBE2E3, PSMC3, OST4, LPAR1, RPS8, GABARAP, KRT18, ATP5F1C, SHC1, ARSJ, THBS1, RPS7,
PTP4A2, LAMC1, PFN2, NOTCH3, AP2M1, CRYAB, MT-ND3, POSTN, SELENOW, CCND1, TUBA1B, CORO1C, SNRPD2, EIF3I, MYH9, PRDX1, ALDOA, TXNL4A, UQCRQ, ATP5F1B, PTPRO, TIMP1, GBE1, RPS16, COPB1,
YWHAE, RPL6, MYOF, MALAT1, CCN2, RPS9, RPL17, SEPTIN9, NRP1, OAT, NACA, RPL13A, ODC1, COL6A2, TCEAL3, TPM1, SURF4, SLC38A2, YBX1, PEA15, PCBP1, CYB5R3, COL4A2, GPX1, ZYX,
RPL37A, PCDH9, ARF4, UBE2S, LOXL1, PTMA, SDC2, RPL7, POLR2L, EIF3CL, CD44, HK1, CWC15, HDLBP, MORF4L1, CCDC80, HIF1A, RAB13, HMGN2, EFEMP2, MAGED1, KDELR2, TAGLN2, FHL1, VCL,
TGFBI, RPLP0, KDELR3, VKORC1, EIF3H, FAU, OSTC, TNFRSF10D, RRAGA, CCDC92, IGFBP3, NME4, HTRA1, KRTAP1-5, VAMP3, RPS4X, LASP1, UACA, EEF1B2, COL1A1, TPI1, NDUFB10, TRAM2, GDI2, RPS15,
SLC25A6, ARHGDIA, PDZD11, TAF10, LRRC32, RPL29, RPLP1, RPL18AP3, IGFBP5, GLO1, RPS14P3, FRMD6, RPS3, TUBB6, CD151, TRAPPC1, COTL1, RTL8C, DCBLD2, RPL12, NEDD8, EIF1, ADAMTS1, MYO1B, SEC31A,
UGDH, CD99, LARP6, ADD3, SERPINH1, PDGFRB, LAMB1, PTX3, PXDN, RPS2, MRPL51, BEX1, SRM, RPL10A, AMZ2, FERMT2, HSPA5, CALD1, EPS8, DYNLT3, NREP, MIF, PRPF8, FSTL1, RPS5,
UBB, LOX, COL1A2, IGFBP4, CALU, RPS27, SOCS5, FTL, BGN, CAPZB, G6PD, ANXA6, ANXA2P2, OAZ1, ADM, CAPN2, RPL24, GNG11, TUBA3C, CAVIN1, CSRP1, EDIL3

Gene set: Trypanosoma cruzi_human_smooth muscle_GSE13791_microbe:246
Study: GSE13791
